Organism: Homo sapiens
Source: Harmonizome dataset LINCS L1000 CMAP Signatures of Differentially Expressed Genes for Small Molecules
Set type: small molecule perturbation
Association: gene-small molecule associations by differential expression of gene following small molecule perturbation
Measurement: gene expression by L1000 assay

Increased expression (33):
1060P11.3 AKR1B10 AKR1C2 ARPP19 CA12 CCL4 CCL5 CDKN2A CFLAR CHI3L1 COXFA4L2 CSTA CXCL10 DST EIF5A ENPP2 EPAS1 GCLC GCLM GLUL GRIA2 HLX HMOX1 HSPA6 MAFB
ME1 MMP12 NGRN PTN S100A2 SCGB1A1 TMEM47 VAV3

Decreased expression (29):
ALB, KRT8, TOB1, KRT23, ARHGAP29, PLAT, CRISP3, SLC5A6, THBS1, IGFBP1, ENPP1, AREG, DKK1, S100P, SKAP2, NT5E, DDX21, APOD, TFF1, PDGFC, CXCL14, THBS2, PPP3CA, HSD17B11, GLIPR1,
ADGRG2, RCAN1, DHRS2, IRS1

Gene set: BRD-K00555438_2-Phenyl-quinoline-4-carboxylic acid [4-(thiazol-2-ylsulfamoyl)-phenyl]-amide MLS-0206672.0001_A375_6.0_h_10.0_um
